Organism: Mus musculus
Source: Enrichr library RummaGEO DrugPerturbations 2025
Set type: genes differentially expressed after treatment with a drug or compound
Resource: https://rummageo.com/

Up-regulated or higher (1180):
Abcb6, Abcd1, Abcg2, Ablim1, Abtb2, Acadl, Acadvl, Acox1, Acta1, Acta2, Actg1, Actg2, Actn1, Actn2, Actr1a, Actr3, Adam8, Adamts15, Adamts16, Adamts2, Adamts4, Adamts1, Adamts5, Adamts6, Adap1, Adcy1,
Adcy9, Add3, Adgrg6, Adh7, Adra1b, Adrb2, Afap1l2, Aff1, Agbl1, Ahcyl1, Ahr, Aifm3, Ajuba, Ak1, Ak3, Akap12, Akap5, Akt3, Aldh3a1, Alkal1, Alox5, Amot, Amotl2, Ampd3, Anapc2,
Angptl4, Ank3, Ankk1, Ankrd1, Ankrd13a, Ankrd2, Ankrd40, Ankrd44, Ankrd46, Anxa5, Anxa6, Aopep, Ap2a2, Ap2m1, Ap3m2, Apbb1, Aplp2, App, Arhgap10, Arhgap21, Arhgap23, Arhgap32, Arhgap42, Arhgef10, Arhgef10l, Arhgef16,
Arhgef18, Arhgef26, Arhgef28, Arl2, Arl6ip5, Armcx2, Artn, Asah2, Ass1, Atl3, Atoh8, Atosb, Atp11a, Atp13a3, Atp1b1, Atp2b4, Atp6v0d1, Atp6v1c1, Atp6v1c2, Atp9a, Atxn7l1, Auh, B3gat3, Bag2, Bak1,
Basp1, Bcar1, Bcas1, Bcl3, Bdkrb2, Bex3, Bhlha9, Bhlhe40, Bicc1, Bicd2, Bid, Birc2, Blnk, Bmf, Borcs5, Bst1, Bst2, Btg2, C1qtnf1, C1qtnf6, Ca13, Cacna1b, Cacna1c, Cacnb3, Cacul1,
Calcoco1, Cald1, Calhm2, Camk1, Camk2n1, Capn6, Card10, Casp7, Cast, Cavin2, Ccdc13, Ccdc141, Ccdc68, Ccl2, Ccl20, Ccl5, Ccn1, Ccn2, Ccn3, Ccn4, Ccndbp1, Ccpg1, Cd109, Cd14, Cd248,
Cd274, Cd74, Cd81, Cdc42bpg, Cdc42ep1, Cdc42ep2, Cdc42ep3, Cdc42se1, Cdh10, Cdh16, Cdh6, Cdin1, Cdkn1a, Cebpd, Cep128, Chchd10, Chd3, Chd9, Chdh, Chmp2b, Chmp4c, Chpt1, Chrna3, Chst12, Chst15,
Cib4, Cish, Cited2, Ckb, CKMT1B, Cldn1, Cldn4, Clic3, Clic4, Clic5, Clmn, Clstn2, Cltb, Cnn1, Cnn2, Cnppd1, Cnst, Cog6, Col12a1, Col1a1, Col24a1, Col27a1, Col4a1, Col4a2, Col4a3,
Col4a4, Col4a5, Col5a1, Col5a2, Col6a1, Col6a2, Col8a1, Colec10, Commd9, Coq10a, Coro1c, Coro2b, Coro6, Cp, Cpox, Creb3, Creb3l1, Crebl2, Creld1, Crispld2, Crlf1, Cry2, Cryab, Crybg2, Crym,
Csf1, Cspg4, Csrp1, Csrp2, Cstpp1, Ctns, Ctps1, Ctr9, Ctsd, Ctso, Cttnbp2nl, Cux1, Cxcl16, Cyb5d2, Cyba, Cyld, Cyp1b1, Cyp26b1, Cyp39a1, Cyp4v3, Cyth1, D5Ertd579e, Daam1, Daam2, Dapk3,
Dcbld2, Dck, Dclk3, Dctn4, Ddah2, Ddit3, Ddit4l, Def8, Dennd1a, Dennd2a, Dennd2b, Dffa, Dgkk, Dglucy, Dhrs7, Dhx32, Diaph3, Dio2, Dipk2a, Dixdc1, Dlc1, Dnajb4, Dnajc18, Dnajc30, Dnajc5,
Dnal1, Dnase1l1, Dock11, Dock3, Dpysl3, Drc2, Dsc2, Dsc3, Dsg2, Dstn, Dtnbp1, Dtx3l, Dtx4, Dusp1, Dusp10, Dusp14, Dusp16, Dusp3, Dusp8, Dzip1l, E2f1, Eci2, Ecscr, Eda2r, Edn1,
Efemp1, Efemp2, Efr3a, Ehf, Eif2ak3, Elf1, Elfn1, Ell2, Ell3, Elmo1, Elmod1, Elovl7, Emilin2, Emp2, Enah, Enpp2, Enpp4, Enpp5, Epas1, Epb41l2, Epb41l3, Epb41l4a, Epdr1, Epha4, Epha7,
Ephx1, Epn3, Erap1, Erfe, Erich3, Erln, Espn, Ets2, Eva1a, Evi5l, Exoc4, Exph5, Ext1, Eya4, Fabp3, Fads3, Fam135a, Fam13b, Fam149a, Fam149b, Fam20c, Fam50a, Fancg, Fas, Fat4,
Fblim1, Fbln5, Fbxl20, Fbxo25, Fcgrt, Fcrlb, Fech, Fermt2, Fez2, Fgd3, Fgf10, Fgf13, Fgfr2, Fgfr3, Fhl1, Fhl2, Fhod3, Filip1l, Fkbp1b, Flot2, Flrt2, Flt4, Fnbp1l, Fosl2, Foxf2,
Foxj1, Foxn3, Foxo6, Foxq1, Frmd8, Fscn1, Fst, Fstl1, FTL, Fuca2, Fyn, Fzd1, Fzd2, Fzd7, Gab1, Gabarap, Gadd45a, Gadd45b, Gadd45g, Gal3st1, Galm, Galnt18, Gask1b, Gata3, Gc,
Gca, Gdnf, Gli3, Glipr1, Glipr2, Glis3, Gmds, Gna14, Gnao1, Gng12, Gpc4, Gpm6b, Gpr146, Gpr153, Gpr157, Gpr160, Gpr176, Gprc5b, Gprc5c, Gramd2a, Grb10, Grb14, Grhl3, Gsn, Gtf2ird2,
Gyg1, H1f10, H1f2, H2ac25, H2ax, H2az2, H3c1, Habp4, Hacd4, Hacl2, Hcfc1r1, Hcn1, Hcn4, Hdac6, Heatr5b, Hebp2, Hecw1, Hecw2, Heg1, Helb, Herc3, Herc6, Hexa, Hexb, Hip1r,
Hipk2, Hmgn3, Hmox1, Hnf1b, Hpgd, Hr, Hs6st2, Hsd11b2, Hsd17b11, Hspa2, Hspb1, Hspb2, Hspb6, Hspb8, Htr1d, Hyal1, Icam1, Id2, IFI27L2, Ifi35, Ifih1, Ifit2, Ifngr1, Ifngr2, Ift172,
Ift43, Igfbp7, Igsf11, Ikzf2, Il13ra1, Il15, Il17rc, Il17re, Il18r1, Il1r1, Il1rap, Il1rn, Il34, Il6st, Il7, Ilk, Inhba, Inka2, Inpp1, Inpp5a, Inpp5b, Inpp5j, Iqgap3, Irak2, Irf1,
Irf6, Irf7, Irs2, Isg15, Itgb3, Itgb5, Itgb6, Itih3, Jak1, Jmy, Jun, Jund, Jup, Kalrn, Kansl1, Kansl1l, Katnal1, Kcnn3, Kcnt2, KIAA0040, KIAA0408, Kidins220, Kif12, Kif1a, Mpp1,
Kif26b, Kif9, Kifap3, Kifc3, Kitl, Klc4, Klf11, Klf4, Klf6, Klf7, Klhdc7a, Klhl18, Klhl20, Klhl22, Klhl30, Klhl40, Klhl8, Krt14, Krt16, Krt80, Lactb, Lcn2, Ldhb, Lfng, Lgals9,
Lgalsl, Lgmn, Lhfpl1, Lhfpl2, Lims2, Lmo4, Lox, Loxl3, Lpl, Lrch1, Lrp4, Lrpap1, Lrrc28, Lrrc75b, Lrrc8e, Lsp1, Ltbp3, Ltc4s, Lurap1l, Lxn, Ly6g6c, Lzts2, Lzts3, Mab21l4, Macc1,
Magi3, Mal2, Manba, Map1lc3a, Map2, Map3k11, Map3k12, Map3k14, Map3k20, Map6, Map7d1, Mapkapk3, Marchf2, Marchf3, Marcks, Mat1a, Mbnl1, Mcam, Mcf2l, Mdfic, Mdm2, Me3, Metrnl, Mfap3l, Mfge8,
Mfsd12, Mgll, Mgst1, Mical1, Mical2, Mid2, Mindy2, Mip, Misp3, Mllt11, Mme, Mmp14, Mmp15, Mnmip1, Mov10, Mpp2, Mr1, Mras, Mro, Ms4a10, Msc, Msrb3, Mtch1, Mtcl3, Mtfr2,
Mtmr11, Mtnr1b, Mtus1, Mvp, Mxd4, Mxra8, Mycl, Mycn, Myh7b, Myh9, Myl7, Myl9, Myo10, Myo5c, Myo7a, Myocd, Mypn, Naaa, Nacc2, Nagk, Nap1l2, Nat8l, Natd1, Ncam1, Ndn,
Ndrg4, Nebl, Necap2, Nectin4, Nedd4l, Nedd9, Nes, Neurl1a, Neurl3, Nfil3, Nfix, Nfkb1, Nfkb2, Nfkbia, Nfkbie, Ngf, Niban1, Nicn1, Nipal2, Nipal3, Nkx2-3, Nme5, Npr2, Npr3, Npy1r,
Nr2f2, Nr4a2, Nrep, Nrp1, Nsg1, Nsun4, Ntn1, Ntn4, Nts, Nuak1, Nuak2, Nub1, Nucb2, Nudt13, Nudt18, Nxf3, Ogfr, Olfm2, Olfml3, Ophn1, Optn, Id3, Orm1, Osbpl1a, Osbpl3,
Osgin2, Osmr, Otud7b, Ovol1, Oxsr1, P2rx2, P4ha3, Pabir1, Pak3, Pak6, Palld, Palm3, Papolb, Pappa, Pag1, Papss2, Paqr7, Parm1, Parp10, Parp12, Parp14, Parp8, Parp9, Parva, Pawr, Pax6,
Pbxip1, pc, Pcbp4, Pcdh17, Pcdh18, Pcdh19, Pcyt1a, Pdcd4, Pde6d, Pde8a, Pdgfa, Pdgfb, Pdgfc, Pdlim5, Pdlim7, Pdzk1ip1, Pdzrn3, Pea15a, Pef1, Pfkfb3, Pfkp, Pgcka1, Pglyrp2, Pgpep1, Phf13,
Phf20, Phlda3, Phldb1, Phldb3, Pi4ka, Pias1, Pik3ap1, Pik3c2a, Pik3r1, Pik3r3, Pik3r5, Pip5k1b, Pkhd1, Pkp2, Pla1a, Plaat3, Plau, Plcd1, Pld3, Plekha1, Plekhb1, Plekhs1, Plk2, Plod2, Plpp3,
Plscr2, Plxdc2, Plxna2, Plxnd1, Pmaip1, Pnpla7, Pof1b, Pou6f1, Ppfibp2, Ppic, Ppm1e, Ppp1r12a, Ppp1r12b, Ppp1r15a, Ppp1r2, Ppp2r3a, Ppp2r5b, Ppp3ca, Praf2, Prc1, Prepl, Prickle1, Prkag2, Prkcd, Prkci,
Prkd1, Prnp, Prr15l, Prr5, Prrg4, Prss23, Prune1, Psapl1, Psd, Psd3, Psme2, Psrc1, Pten, Ptger4, Ptk2b, Ptprd, Ptprj, Ptprk, Pwwp3b, Pxdc1, Pmp22, Pxmp4, Pxylp1, Pygb, Qpct,
Rab11fip1, Rab11fip2, Rab12, Rab15, Rab32, Rab38, Rab3c, Rab3ip, Rab8b, Rabgef1, Radil, Ralgapb, Ralgps1, Rasef, Rasl11b, Rasl12, Rassf1, Rassf2, Rbl2, Rbm20, Rbms2, Rcn3, Reep5, Relb, Rell1,
Reln, Rexo2, Rflnb, Rfx5, Rgs10, Rgs4, Rhbdd1, Rhob, Rhobtb3, Rhoc, Rhoq, Rhou, Ric1, Rigi, Rilpl1, Ripk2, Rlbp1, Rnd1, Rnd3, Rnf122, Rnf181, Rnf185, Rnf19a, Rnf19b, Rnh1,
Rsad2, Rsu1, Rtkn, Rtn1, Rtn4rl1, Ryk, Samd9l, Samhd1, Saraf, Scly, Scnn1a, Scube3, Scx, Sel1l3, Selenom, Selenop, Sema3d, Sema4f, Septin4, Serpina7, Serpine1, Serpinh1, Sertad4, Sesn3, Setd7,
Sfrp4, Sgk1, Sgms1, Sgpp2, Sh2d4a, Sh3bp4, Sh3bp5l, Sh3d19, Sh3gl2, Sh3rf2, Shank2, Shisa4, Shroom3, Sik1, Sirt2, Sirt5, Skap2, Skil, Slc12a6, Slc13a2, Slc16a2, Slc16a3, Slc1a4, Gda, Slc25a20,
Slc25a23, Slc25a25, Slc25a44, Slc26a1, Slc26a9, Slc2a13, Slc2a6, Slc34a2, Slc35d3, Slc35f5, Slc35f6, Slc37a1, Slc39a4, Slc39a8, Slc40a1, Slc44a3, Slc4a4, Slc6a14, Slc7a4, Slc9a7, Slc9a9, Slc9d1, Slco3a1, Slpi, Smad6,
Smad9, Smim1, Smoc1, Smpd1, Smpdl3a, Smtnl2, Snap29, Snap47, Sned1, Snta1, Snx15, Snx17, Snx18, Snx8, Socs2, Sorbs2, Sord, Sort1, Sowaha, Sox11, Sox5, Sparc, Spata19, Specc1l, Spry1,
Sptan1, Sptbn2, Sqstm1, Add1, Srf, Srpk2, Srsf12, Ssbp2, St14, St6gal1, Stab1, Stac2, Stambp, Stap2, Stard13, Stard5, Stat1, Stat2, Stbd1, Stil, Stmn4, Stmp1, Stx11, Stx2, Stx6,
Stxbp6, Sun2, Supt7l, Syk, Syngr3, Synm, Synpo, Synpo2, Synrg, Syt11, Tacstd2, Tafa5, Tagln, Tagln2, Tap2, Tapbp, Tapbpl, Tax1bp3, Tbc1d32, Tbc1d7, Tbc1d9, Tbcd, Tcaf1, Tcaf2, Me1,
Tcf19, Tcf7l1, Tcirg1, Tcn2, Tcp11l1, Tcta, Tdrd1, Tead3, Tedc2, Tef, Polk, Tent5a, Tent5b, Tfcp2l1, Tfec, Tgfb1i1, Tgfb2, Tgfbi, Tgm2, Thbs1, Thbs2, Tifa, Timp3, Tjp3, Tle5,
Tll1, Tlr2, Tlr3, Tlr5, Tmem120b, Tmem130, Tmem151a, Tmem176a, Tmem176b, Tmem229b, Tmem265, Tmem276, Tmem37, Tmem43, Tmem50b, Tmem59, Tmem63a, Tmem9, Tmx2, Tnc, Tnfaip3, Tnfrsf11b, Tnfrsf9, Tnfsf15, Tnip1,
Tnrc18, Tom1, Tor3a, Tpm1, Tpm2, Tpm4, Tpp1, Tppp, Tppp3, Trabd2b, Traf1, Trak2, Trappc3, Trim3, Trim47, Trim7, Trip6, Trp53inp1, Trp53inp2, Trps1, Trpv2, Tsc22d2, Tsc22d3, Tspan18, Tspyl1,
Tspyl4, Ttc23, Ttc29, Ttc39c, Ttyh2, Tuba1a, Tubb2a, Tubb3, Tubb4a, Tuft1, Txnip, Uap1, Uba7, Ubd, Ube2l6, Uchl1, Uevld, Ulbp1, Unc13b, Unc5cl, Unc93b1, Upf2, Usp25, Ust, Vangl1,
Vasn, Vcam1, Vcl, Vdr, Vgll3, Vldlr, Vps53, Vtcn1, Vwa8, Wdfy1, Wdpcp, Wdr1, Wdr35, Wdr62, Wdr7, Wee1, Wfdc1, Wls, Wnt10a, Wnt10b, Wnt11, Wnt4, Wnt5a, Wnt9a, Wwc2,
Xpnpep1, Yif1b, Ypel2, Ywhah, Zbtb18, Zbtb38, Zbtb47, Zbtb7c, Zbtb8a, Zc2hc1a, Zdhhc18, Zeb2, Zfand3, Zfp182, Zfp385a, Zfp703, Zfyve1, Zhx1, Zhx2, Zkscan5, Zkscan7, Zmat1, ZNF189, ZNF35, Zranb3,
Zxdc, Zyx

Down-regulated or lower (842):
Glp1r, Mafb, Slc9a2, Obi1, Carmil2, Sigirr, Podxl, Bltp3b, Flvcr1, Akap8, Elovl6, Ccng2, Etv5, Tbc1d2, Fxyd5, Gja1, Lbr, Dus1l, Rps9, Klk8, Tmem252, Ampd2, Ier2, C1qbp, Prkab1,
Card14, Ccar2, Padi4, Arhgef1, Ptpn12, Cdc42ep5, Rhpn2, Zfp740, Pus7, Mthfd1, Bcl2, Fam171a1, Rab24, Antxr2, Anxa10, Adam19, Top1, Tead4, Epb41, Pals2, Prpf19, Ca2, Ptgr3, Rps6ka6, Srm,
Acan, Pim3, Ppfibp1, Fkbp4, Igfbp3, Pced1a, Eef1b2, Upp1, Btg1, Lrwd1, Syncrip, Timcc, Pusl1, Itgb7, Capns1, Insig1, Echdc2, Ubxn7, Rbpj, Cdhr2, Gcsh, Mtmr10, Pabpc1, Gmnn, Prpf3,
Clip4, Anp32b, Creb3l2, Galnt7, Hus1, Prxl2a, Pla2g7, Pum3, Ireb2, Procr, Egln3, Slc26a11, Dhps, Bcl2l1, Trim27, Ewsr1, Stk39, Gchfr, Spred3, Rasa3, Acvr2b, Nkd2, Bmp3, Fat2, Dut,
Sltm, Ncoa5, Tmem179, Igf2bp2, Igfbp4, Ipo7, Cdh17, Paip2b, Nrn1, Dkk2, Mcrip2, Ssbp4, Bzw2, Ddx41, Nptx1, Slc25a1, Deptor, Pik3r2, Csf2, Vamp3, Capg, Oma1, Lingo2, Slc25a37, Rps13,
Suclg2, Josd1, Bend3, Asap2, Ankzf1, Nek7, Dusp9, Slc39a14, Fam98c, Rtn2, Luc7l, Sod1, Gramd1b, Surf2, Slc7a6os, Gcnt1, Spred1, Pkn3, Eml4, Fndc3a, Tcf7, Klk9, Arih2, Abhd17a, Dlst,
Cd6, Msi2, U2surp, Nsun2, Atp23, Ak4, Zfp36l2, Sox13, Notch4, Kcnk2, Utp15, Thop1, Fkbp11, Lipe, Serpinb2, Srsf6, Cyth4, Fam78b, Jmjd6, Slc14a1, Dennd6b, Slc25a15, Prodh, Niban3, Zbtb26,
Lrfn4, Tfdp1, Slc20a2, Aprt, Dmtf1, Zdhhc23, Sqle, Slamf1, Ing5, Eml5, Eomes, Golm2, Bfsp1, Polr3a, Rcc1, Stambpl1, Cflar, Mfsd2a, Fosl1, Smyd2, Tspan15, Mgat5, B4galnt4, Ankrd13b, Tbkbp1,
Rbp4, Vegfa, Samd5, Ccbe1, Simc1, Larp4, Spout1, Ghrl, Mgat4a, Misp, Dlx1, Trib3, Slc39a10, Poli, Ermp1, Shf, Naa16, Mgat3, Ppp4c, Cadm1, Atg9b, Mogs, Adamts10, Rpl18, Twf1,
Lama3, Mri1, Nle1, Bcar3, Tuba1c, Dll4, Kcnn4, Pitpnc1, Gsto1, Acsl5, Tia1, Yrdc, Rnf39, Ptpn6, Atp2c2, Epor, Hspd1, Rpl8, Adipor2, Morc4, Arhgap45, METTL2A, Lyar, Pcdh7, Spred2,
Acly, Ppip5k2, Slc25a5, Dagla, Dipk1b, Plxna4, Pomgnt1, Ppid, Adora1, Csnk1g3, B3galnt2, Il24, Samd1, Cpa4, Ptges, Golm1, Pcbp1, Exosc2, Nob1, Sema4b, Pwwp3a, Fzd3, Zdhhc21, Hgh1, Wdr18,
Mak16, Bcat1, Otud4, Pa2g4, Polr1e, Lamc2, Polr3d, Noc3l, Pdlim2, Foxn2, Prkg2, Mlkl, Galk1, Urgcp, Ctse, Acadm, Nrcam, Sh2d5, Urb1, Pja1, Myh7b, Srpk1, F2rl1, Taf5l, Slc19a2,
Thumpd1, Trmt1, Fads2, Dkc1, Tnnt2, Errfi1, Wdr5, Polr3g, Dis3, Hmgcr, Ybx1, Nucleolin, Ripk3, Eif2b5, Msantd2, Supt16, Cth, Rem2, Aldh9a1, Rgs2, Crybg1, Il4ra, Ppan, Nap1l1, Txn2,
Mrc1, Rrs1, Phf1, Dna2, Rcor2, Klhl21, Ankrd22, Paqr5, Dnph1, Sema6d, Ptpn22, Emp1, Polr1b, Nt5dc3, Ccne1, Arv1, Sema3e, Aen, Bcl7a, Nolc1, Jhy, Dyrk3, Eif5, Rasip1, St3gal6,
Noc2l, Tiam1, Psat1, Ccni, Eya2, Shmt1, Tial1, Fgfbp1, Trim11, Cnot6, Dock9, Sc5d, Mxd1, Nat10, Ctnnal1, Wdr43, Hmga1, Cbfb, Pdyn, Gcat, Aqp5, Slk, Spry2, Rnf149, Twnk,
Fut8, Trip13, Hirip3, Shc1, Prokr1, Nsmf, Rangrf, Nme4, Ftsj3, Wdr73, Ldha, Adgrg3, Hspa4, Chka, Tmem138, Nufip1, S100a6, Tigit, Tm7sf2, Slc29a1, Sertad1, Naa25, Prmt6, Ube2ql1, Mtcl1,
Vars2, Rpl7a, Fmnl2, C3ar1, Ereg, Tmem267, Aqp3, Eif5a, Hpdl, Ddx5, Nabp1, Galnt12, Snx9, Rcl1, Slc16a1, Cck, Thoc5, Tor4a, Rap1gap2, Lig3, Suox, Apln, Plpp2, Tm4sf5, Clcn2,
Lepr, Pdp2, Ptprn, Gnl3, Ints2, Hsd17b10, Pkm, Itm2b, L3hypdh, Ccnd1, Eepd1, Fdft1, Bmp7, Pgam5, Metrn, Megf6, Add2, Xiap, Hnrnpf, Pdxp, Ackr3, Naa11, Tnfaip8l1, Slc16a13, Ubfd1,
Nrarp, Snrnp70, Stk25, Itga6, Usp3, Pold4, Ubl3, Apex1, Egr1, Thbd, Wdr3, Csnk2a2, Cyth3, Nlrc5, Dgat2, Prtg, Dock4, Sapcd2, Fut4, Zfp57, Slc6a9, Man1a, Stc1, Smyd5, Gcnt3,
Rasa4, Syne3, Ddx39a, Rasa1, Eif4b, Npnt, Styk1, Steap2, Trmt61a, Ccdc88b, Fpgs, Arid5a, Dgcr8, Cpsf6, Onecut2, Mlst8, Skp2, Ube2q2, Pus7l, Hspa8, Jak2, B3galt6, Susd1, Klhl1, Dcph1,
Cdc34, Il12rb1, Tmem163, Lif, Atp10a, Tns4, Thg1l, Jam2, Mtap, U2af1, Septin6, Sdad1, Ppa1, Sox12, Pes1, Atp5f1a, Hsph1, Slc2a1, Cntfr, Pip4p2, Ngef, Acsl6, Surf6, Bin1, Arap3,
Tnfsf9, Eps8, Swap70, Nol12, Sfr1, Slc25a48, Lingo3, Ifne, Nop2, Sema6b, Fam110c, Alcam, Lrrfip1, Sdcbp2, Ppp4r3a, Pank4, Slc17a6, Rtl5, Nxf1, Smim36, Pabpc4l, Atp5mc3, Selp, Trim6, Arfrp1,
Htra3, Cfap69, Aqp8, Cdk9, Ugcg, Dusp7, Srfbp1, Map3k2, Nipal1, Rmc1, St3gal1, Nmnat2, Cyb5b, Tbl1xr1, Itga2, Sack1f, Vps37b, Tada2a, Srsf11, Zfp598, Hspa9, Hnrnpa2b1, Nxn, Hbegf, Irf3,
Cct2, Snap25, Utp4, Dusp4, Emp3, Arrdc3, Chd1l, Slc25a33, Kif21a, Gramd4, Sgms2, Ctnnb1, Has2, Rbm25, Nup85, Nop56, Rpl27, Hunk, Isyna1, Wipi2, Qars1, Cldn12, Evi5, Alkbh1, Cct3,
Arl5b, Rps10, Cpe, Ptpn5, Abcg1, Ippk, Btc, Odc1, Cmss1, Tex10, Ttyh1, Rassf6, Parvb, Rplp0, S100a9, Taf4b, Bop1, Trim24, Eef1d, Smndc1, Casp3, Dhh, Alpi, Acsl3, Wdr77,
Tsr1, Xrn2, Spry4, Dpy19l1, Pabpn1, Hspa4l, Ism1, Stom, Asns, Fubp1, Htra2, Ccnt2, Plek2, Rrp8, Synpr, Gcnt2, Hmga2, Gar1, Alas2, Bcl2l15, Crhbp, Eaf1, Ddx11, Apcdd1, Twist1,
Galnt1, Socs6, Nop16, Stn1, Areg, Dctd, Wdr36, Prss8, Slc25a13, Bicdl1, Rsl24d1, Krt23, Nup54, Epop, Foxf1, Set, Plet1, Gpr137b, Exosc5, Arap1, Zfp706, Fsaf1, Has3, Dus3l, Nadk,
Rpl3, Ppat, Nopchap1, Sycp1, Lamb1, Mrps30, Ppard, Slc12a2, Rfx3, Ino80c, Ddx21, Fcho1, Rtel1, Tubb4b, Sacs, Slc1a5, B4galt5, Rasa2, Nudt3, Tirap, Rin1, Socs5, Crlf3, Eif4ebp1, Zfp593,
Taf1a, Qtrt2, Agpat5, Cbr1, Egr3, Frmd4a, Ubash3b, Hnrnpu, Soat1, Rrp9, Trub2, Tsen54, Rapgef3, Ruvbl1, Slc4a7, Cdh15, Ydjc, Mmd, Pop1, Slc5a3, Uspl1, Mthfd1l, Tnfaip2, Lmntd2, Dock8,
Cxcl14, Pcsk6, Adam9, Cyp51, Mapk6, Lipg, Ldlrap1, Fam185a, Abcf2, Grik4, Dffb, Phlda2, Rpl9, Prr5, Pcsk4, Gabpa, Mast1, Rap2b, Wdr74, Camkv, Qtrt1, Eml1, Ywhaz, Phgdh, Cct7,
Camk2d, Abtb3, Rap1gap, Xpot, St6galnac6, Col13a1, Aldh16a1, Nmt2, Tst, Cyb561, Mycbp2, Uap1l1, Gpr27, Bud23, Adss2, Rps6ka4, Ezr, E2f2, Adpgk, Fmr1, Cyb561a3, Ythdc1, Peak1, Lrig1, Gtf2a1,
Rpia, ZNF7, Polr2e, Slc16a6, Btbd3, Slc35d1, Plk3, Arhgap22, Gabpb2, Dgkd, Cyp19a1, Nars2, Pcyt2, Efna5, Ptpre, Spire2, Sfpq, Gatm, Klk10, Tgfa, Unc13c, Lat2, Ddx51, Mdk, Bmp2,
Arhgap39, Adgre5, Xpo4, Porcn, Abhd17c, Blcap, Tnpo3, Adgra2, Nek6, Ddi2, Ctsl, Klf5, Tiam2, Brd8, Afg3l2, Ccnb1ip1, Tnks2, Ctu2, Ddx18, Dusp5, Arih1, Prkcb, Rps6ka2, Srsf2, Crabp1,
R3hdml, Crmp1, Lratd1, Prdx5, Eif3j1, Lgi2, Mat2a, Acsbg1, Pinx1, Tsnax, Gap43, Ecpas, Slc66a2, Stk16, Etv4, Dusp6, Ccdc85c

Set: GSE164757,GSE164759 4 V 3 TRAMETINIB MOUSE
Study: GSE164757, GSE164759
